Gene list: (S)-Crizotinib_NCI-H661
Species: Homo sapiens
Database: Harmonizome dataset Tahoe Therapeutics Tahoe 100M Perturbation Atlas
Description: (S)-Crizotinib perturbation in NCI-H661 cell line (Tahoe Therapeutics)
Set type: drug perturbation
Association: gene-drug perturbation associations by differential expression of gene following drug perturbation
Measurement: gene expression by RNA-seq

Increased expression (100):
- HSP90AB1 (heat shock protein 90 alpha family class B member 1)
- HSPD1 (heat shock protein family D (Hsp60) member 1)
- PEG10 (paternally expressed 10)
- HSP90AA1 (heat shock protein 90 alpha family class A member 1)
- HNRNPU (heterogeneous nuclear ribonucleoprotein U)
- PABPC1 (poly(A) binding protein cytoplasmic 1)
- HNRNPA2B1 (heterogeneous nuclear ribonucleoprotein A2/B1)
- YES1 (YES proto-oncogene 1, Src family tyrosine kinase)
- ZNF292 (zinc finger protein 292)
- ZEB2 (zinc finger E-box binding homeobox 2)
- EIF4G2 (eukaryotic translation initiation factor 4 gamma 2)
- NPM1 (nucleophosmin 1)
- FNDC3B (fibronectin type III domain containing 3B)
- CLTC (clathrin heavy chain)
- TSC22D2 (TSC22 domain family member 2)
- SHROOM3 (shroom family member 3)
- METAP2 (methionyl aminopeptidase 2)
- WDR43 (WD repeat domain 43)
- CDC73 (cell division cycle 73)
- TRPS1 (transcriptional repressor GATA binding 1)
- PAICS (phosphoribosylaminoimidazole carboxylase and phosphoribosylaminoimidazolesuccinocarboxamide synthase)
- ADAM9 (ADAM metallopeptidase domain 9)
- TCEA1 (transcription elongation factor A1)
- HNRNPM (heterogeneous nuclear ribonucleoprotein M)
- MATR3 (matrin 3)
- COL5A2 (collagen type V alpha 2 chain)
- NCKAP1 (NCK associated protein 1)
- CENPF (centromere protein F)
- ANXA5 (annexin A5)
- PDS5B (PDS5 cohesin associated factor B)
- NTM (neurotrimin)
- ZFR (zinc finger RNA binding protein)
- TPM3 (tropomyosin 3)
- ECT2 (epithelial cell transforming 2)
- ANXA1 (annexin A1)
- PDGFC (platelet derived growth factor C)
- LRPPRC (leucine rich pentatricopeptide repeat containing)
- PRKDC (protein kinase, DNA-activated, catalytic subunit)
- THBS1 (thrombospondin 1)
- TMSB4X (thymosin beta 4 X-linked)
- SEMA3A (semaphorin 3A)
- NAMPT (nicotinamide phosphoribosyltransferase)
- RAD23B (RAD23 nucleotide excision repair protein B)
- NUP58 (nucleoporin 58)
- POLR2B (RNA polymerase II subunit B)
- IPO7 (importin 7)
- ZNF608 (zinc finger protein 608)
- PUM1 (pumilio RNA binding family member 1)
- PCBP2 (poly(rC) binding protein 2)
- CALCR (calcitonin receptor)
- EPB41L2 (erythrocyte membrane protein band 4.1 like 2)
- PSME4 (proteasome activator subunit 4)
- MDM2 (MDM2 proto-oncogene)
- CCN2 (cellular communication network factor 2)
- MTF2 (metal response element binding transcription factor 2)
- CFL2 (cofilin 2)
- EVI5 (ecotropic viral integration site 5)
- PRPF8 (pre-mRNA processing factor 8)
- U2SURP (U2 snRNP associated SURP domain containing)
- POTEF (POTE ankyrin domain family member F)
- EIF4G1 (eukaryotic translation initiation factor 4 gamma 1)
- ACSL3 (acyl-CoA synthetase long chain family member 3)
- VAPA (VAMP associated protein A)
- TOP2A (DNA topoisomerase II alpha)
- PGAP1 (post-GPI attachment to proteins inositol deacylase 1)
- ATP6V1A (ATPase H+ transporting V1 subunit A)
- XPO1 (exportin 1)
- COL11A1 (collagen type XI alpha 1 chain)
- SYNCRIP (synaptotagmin binding cytoplasmic RNA interacting protein)
- BZW1 (basic leucine zipper and W2 domains 1)
- BCLAF1 (BCL2 associated transcription factor 1)
- EIF3A (eukaryotic translation initiation factor 3 subunit A)
- RAI1 (retinoic acid induced 1)
- CCT5 (chaperonin containing TCP1 subunit 5)
- RAD21 (RAD21 cohesin complex component)
- YWHAE (tyrosine 3-monooxygenase/tryptophan 5-monooxygenase activation protein epsilon)
- TRIM33 (tripartite motif containing 33)
- GPC4 (glypican 4)
- UBR5 (ubiquitin protein ligase E3 component n-recognin 5)
- FXR1 (FMR1 autosomal homolog 1)
- PSMD14 (proteasome 26S subunit, non-ATPase 14)
- DDAH1 (dimethylarginine dimethylaminohydrolase 1)
- CTNNB1 (catenin beta 1)
- PTPN11 (protein tyrosine phosphatase non-receptor type 11)
- YBX1 (Y-box binding protein 1)
- FUBP1 (far upstream element binding protein 1)
- USP3 (ubiquitin specific peptidase 3)
- PPP1R12A (protein phosphatase 1 regulatory subunit 12A)
- CYP51A1 (cytochrome P450 family 51 subfamily A member 1)
- STT3B (STT3 oligosaccharyltransferase complex catalytic subunit B)
- TWSG1 (twisted gastrulation BMP signaling modulator 1)
- PLS3 (plastin 3)
- TP53BP2 (tumor protein p53 binding protein 2)
- SRP54 (signal recognition particle 54)
- HMGN2 (high mobility group nucleosomal binding domain 2)
- BLTP1 (bridge-like lipid transfer protein family member 1)
- OLA1 (Obg like ATPase 1)
- NOP58 (NOP58 ribonucleoprotein)
- ZNF326 (zinc finger protein 326)
- TPX2 (TPX2 microtubule nucleation factor)

Decreased expression (100):
TMSB10 PTMA VIM RPS16 GAPDH RPS8 RPL35A TPT1 HSP90B1 RPLP1 CTNNA2 RPS6 WSB1 HSPA5 RPS27A RPL31 RPL37 B2M RPL37A ISG15 RPS19 FTL RPS25 ACTG1 RPS13
RPS12 PHIP RPL9 RPL19 RPL26 RPS24 RPL11 GALNTL6 RPL34 RPS21 COL3A1 RPL36A CADM2 LOC102724023 RPL5 RPLP2 RPS3 RPS29 RPL28 ANKRD12 RPL23 ANKRD33B COL1A2 RPS10 PCLO
CNRIP1 MT2A S100A10 AKAP12 RPL12 APOE GNAS BACH2 P4HA1 MDK PGK1 RPS27 ENO1 ZSWIM6 POLR2A PPDPF RPL7A EIF1 TBCA HCN1 INTS6 PKM BNIP3 IRF2BP2 FAM177A1
MRPS6 RPS11 SRRM2 NFKBIA RPS17 SIPA1L3 UBC PCDH9 RPL38 RPS15 ZC3HAV1 ATF4 SERF2 DSCAM HSPB1 RPL30 RPS23 RPL8 RPL32 CALR SPAG9 S100A9 ANKHD1 NCOR2 MARCKS
